# Genes Changed In hESCs After ATF7IP Knock Down GSE118088

Organism: Mus musculus
Source: Enrichr library HDSigDB Mouse 2021
Set type: gene signatures collected for Huntington's disease research
Resource: https://www.hdinhd.org/

Genes (1200):
Arhgef17, Col27a1, Aatf, Dgkk, S1pr1, Snai2, Bmp5, Pcdhgb6, Stard9, Tmem132e, Spon1, Tent5b, Fam107a, Prkx, Efhd1, Rdx, Rabgap1l, Calb1, Frmd4b, Cryl1, Meis1, Spred2, Mfap3l, Rapgef5, Hes1,
Ssc5d, Cldn1, Fam3b, Flnc, Gadd45b, Rftn2, Tspear, Wsb1, Itpkb, Sphk2, Gpr50, Kcnn2, Ambn, Etnk2, Zfp36l2, Vrtn, Cntfr, Ccdc80, Nptxr, Pnma2, Dusp6, Tubb4b, Hesx1, Veph1, Irak2,
Cbx8, Sox5, Eif4e1b, Dpf1, Tnc, Kmt5a, Dnm1, Kdm3a, Niban1, Zbtb37, Pmp22, Wasf3, Ovca2, Ntrk3, Gask1b, Pde10a, Mapk8ip2, Trnp1, Hmgcll1, Efcab3, Ttbk1, Swap70, Commd3, Smpd1, Elavl4,
S100a16, Ets1, Polr3g, Crot, Nodal, Lypd6, Wnt3a, Has2, Ssbp2, Rps6ka6, Pgk1, Grin3b, Gucy1b1, Gper1, Dennd1b, Edn1, Nav2, Bex1, Chdh, Pde1c, Dpp4, Plxnc1, Rhpn1, Nfib, Glb1l3,
Tmprss9, Pnck, Aplp1, Adamts7, Chst15, Krt7, Pcdhgc4, Arx, Dll1, Epha8, Ints3, Pou3f3, Mst1, Cables1, Inpp4b, Rdh10, Gadd45g, Prss23, Trim50, Eya4, Spock1, Map3k21, Cntnap3, Timp3, Nefl,
Adgrl3, Cyp2s1, Pdcl3, Man2a1, Osbpl10, Dmrta1, Plekhg1, Lcat, Bend3, Celf3, Aplnr, H2aj, Gdap1, Setd7, Rhbdl3, Mmp24, Disp3, Tmem64, P4ha1, Zdhhc11, Ptprm, Psmb8, Necab1, Odf2, Malat1,
Sez6l, Kcnj6, Kcnk1, Tagln, Csad, Mbnl2, Zfand5, Slc25a12, Ramp2, Palld, Smoc2, Bach2, Nrip1, Rgmb, Svil, Leng8, Kank4, Cbs, Grb10, Ift140, Tsr1, Enpp2, Slc38a1, Pdk1, Trib2,
Elfn1, Wls, Fbxl2, Gdpd2, Npy5r, Sox9, Fbxl14, Ttc3, Rbm20, Mab21l2, Pdf, Lgr5, Nipa1, Antxr2, Hck, Ntn1, Slit3, Cckbr, Zcchc12, Wdr72, Olfm3, Ogdhl, Pcdhb16, Arg2, Htr3a,
Sult1a1, Smim24, Ttc29, Arhgap25, Ap1s2, Selenop, Vav3, Spag4, Panx1, Serinc5, Pla2g2a, Bcl11a, Anxa4, Wnt2b, Cebpz, Frem1, Osbpl7, Six6, Lyst, Ikbke, Gad1, Dkk1, Vipr1, Shd, Klhdc7a,
Sox6, Itih5, Sorcs1, Kel, Epn3, Npy2r, Flrt3, Padi3, Dancr, Mmp14, Bst2, Rfx2, Mmrn1, Lhfpl4, Tsks, Nbl1, Col3a1, Epha2, Pcdh7, Fsip2, Epha3, Pcdhb17, Pmaip1, Slc39a14, Cntnap2,
Nuak2, Ptx3, Fezf1, Scube1, Slc15a3, Nos2, Gpr176, Chl1, Tagln3, Kcnj13, Wnt8b, Vil1, Thbs3, Gramd1c, Glipr2, Crtc1, Osbpl6, Tom1l2, Rras2, Wdtc1, Rn7sk, S100a10, Pros1, Itpr2, Lama4,
Dach1, Senp7, St8sia3, Bhlhe40, Iqgap3, Runx1t1, Mthfd1, Lef1, Egr3, Uvssa, Lck, Hbegf, Dbi, Trmt9b, Steap3, Nfkbia, Svep1, Tnik, Meis2, Nmnat2, Hs3st2, Zeb2, Gpr85, Unc80, Zfhx3,
Tmco4, Slc24a2, Mamld1, Dio3os, Col11a1, Bnc2, Chga, Gng4, Adgrg1, Megf6, Fabp7, Bnip3, Fbn1, Angpt2, Chkb, Rnf157, Pcdhb3, Shisa3, Adamts9, Efnb2, Parm1, Adamts6, Wnt1, Rd3, Creb5,
Nexmif, Vsnl1, Wnt10b, Cercam, Apela, Galnt3, Pck2, Spats2l, Slc27a6, Nell2, Rimbp2, Sfrp1, Smad3, Prrg1, Mpped1, Ccdc191, Celf2, Ildr2, Ephb3, Ano1, Enc1, Sit1, Vtcn1, Map3k8, Apold1,
Pax6, Col5a2, Man2a2, Chst4, Mapk11, Abhd5, Ackr3, Sv2c, Kcnk10, Slit1, Myoz3, Emp3, L3mbtl1, Acsm1, Dlg4, Arfgef3, Stmn4, St6galnac5, Igf2, Emx2, Rcn3, Trpm8, Jph1, Gpc6, Elovl2,
Dusp8, Meis3, Klf15, Lrrc4b, Gpd2, Ankrd28, Lad1, Esrp2, Etv5, Fos, B3galt1, Prrg4, Adgrg5, Rtl1, Trpv6, Ak4, Filip1l, Tmeff2, Wnt4, Gbx2, Lrrtm3, Pcdh19, Six3, Sox1, Nrg1,
Anp32b, Skida1, Ednra, Creld1, Dipk1c, Alpk2, Adcyap1, Vsx2, Chtf18, Wfdc2, Sfrp2, Abhd8, Meiob, Map2, Lemd3, Kif1a, Tfap2a, Tacr3, Pla2r1, Sulf1, C1galt1, Rps6ka3, Pi15, Slc2a1, Pdgfc,
S1pr3, Rin2, Sec14l5, Medag, Eif2ak2, Paqr5, Pamr1, Ntrk2, Pcdh18, Spag17, Amer2, Sp8, Izumo2, Nectin3, Gpm6b, Cacna2d1, Nrbp2, Pcyt2, Nid1, Pygo1, Ikzf2, Azin2, Podxl, Hs3st5, Ripor1,
Rnf152, Tmsb15a, Stom, Diaph2, Dcx, Tnrc18, Ccdc6, Cxcl5, Slc25a21, Cdh11, S100a14, Pdgfb, Ppfibp2, Arl4c, Unc5c, Pappa, Smtn, Tmem132b, Cuedc1, Ifnlr1, Col9a2, Nav3, Sntb1, Gria3, Mxd3,
Fezf2, Kifc3, Pcsk5, Reln, Ugp2, Tenm2, Syt5, Sh2d5, Lmntd2, Plce1, Upk3b, Shc3, Angpt1, Nabp1, Lgals1, Lratd1, Parp16, Cdk2ap1rt, Prnp, Acta2, Syne1, Rspo1, Fam20a, Cluh, Nrcam,
Nnat, Msx2, Sox3, Scube2, Gabbr1, Smyd2, Ccnd1, Ctbs, Crip1, Ccng2, Cavin3, Dync1i1, Asns, Igfbp2, Rtl5, Ddit4, Lrrtm4, Ttc9, Emx1, Taf13, Cyp4x1, Irs4, Magi2, Nenf, Dusp4,
Pdlim7, Anxa11, Tpbg, Dmrta2, Erbb3, Mapk15, Armh4, Nr2f1, Slc7a3, Frat2, Adamts16, Rbfox1, Ednrb, Lgi2, Oxct1, Nln, Arhgap42, Lamc3, Scnn1a, Serpina5, Mocos, Metrn, Cnmd, Bcor, Ttc34,
C1qtnf6, Ppp1r3c, Dmd, Npffr2, Nos1, Slc30a3, Mllt6, Bahcc1, Pou3f2, Prickle1, Prox1, Itpripl1, Tyrp1, Lsamp, L1td1, Akirin1, Aldh1a3, Sgtb, Neurod4, Prmt8, Tubb2b, Tek, Fbln7, Efemp2, Jade2,
Mcam, Hapln3, Mid1, Igsf8, Sytl2, Naalad2, Magel2, Cxcr4, Kctd14, Samd5, Rasa4, Lrrc56, Sephs1, Card11, Gas1, Trim45, Ccne1, Dock8, Pth1r, Heyl, Fzd10, Col4a6, Phldb2, Prr14, Gprin2,
Slc44a1, Gpc2, Nol11, Cabp7, Wdr17, Bmi1, Amotl2, Kcnd2, Lpgat1, Akap6, Dennd6b, Prss35, H2bc12, Slitrk5, Ier5l, Rhob, Ier3, Fabp5, Slc48a1, Gpc3, Ank2, Wdr27, Slc24a3, Foxg1, Nr2f2,
Bgn, Chn1, Slc30a1, Ndrg2, Id4, Spsb4, Asxl3, Scn9a, S100a11, Tmem132d, Adamts18, Phactr2, Myo15b, Rfx4, Acaa2, Ror2, Eno3, Nefm, Ncald, Prelp, Nqo1, Syt10, Tnmd, Caln1, Grhl3,
Dapk1, Pnpla3, Plch2, Zfhx4, Pik3r6, Septin3, Tap2, Ctsh, Gng3, Klhl35, Sstr1, Tesc, St8sia2, Jag1, Pik3r5, Itm2a, Bid, Yjefn3, Terf1, Col7a1, Bmp7, Rrp36, Pfkfb3, Marchf3, Nek6,
Sncg, Bco1, Kdr, Klk8, Glis3, Mrap2, H2bc15, Clip4, Rnpc3, Kcng3, Tmem26, Ccl2, Cndp2, Sfxn5, Tpcn1, Dmbx1, Lfng, Smpdl3b, Pla2g3, Prss8, Ido1, Dcc, Bcl6, Ark2c, Tox,
Hpse2, Pou4f1, Ltbp4, Actc1, Myo5c, Aoc3, Plk2, Spry2, Fgd5, Mfsd2a, Bbs5, Aifm2, Megf10, Pgm2l1, Dnhd1, Antxr1, Prelid2, Tnfaip1, Odc1, Gfra1, Zbed6, Uap1l1, Barhl1, Gata3, Ano3,
Zdhhc22, Parp12, Mxra8, Fermt1, Trh, Saxo4, Dysf, Fgfbp3, Mal2, Pfkfb4, Pax3, Smad9, Sema6d, Hhat, Ccdc92, Bmp4, Hsd17b14, Igfbp5, Capn6, Ptprd, Clec11a, Tbc1d30, Zic4, Klkb1, Pcdhgc3,
Dlgap3, Riox2, Lama1, Kcna1, Dact1, Septin5, Nppb, Mob4, Msrb3, Ica1, Igdcc3, Pou5f1, Mustn1, Lhb, Stox2, Nkd1, Cdh13, Zfp36l1, Per3, Epcam, Ccdc57, Map7, Plagl1, Robo2, Tmx1,
Nhlh1, Tshz2, Il17rd, Xkr7, Ano4, Plxna2, Rgs5, Pax7, Lix1, Dennd3, Clgn, Far2, Htra1, Efna5, Pcdh9, Nr5a1, Dhcr24, Rab42, Sema3c, Ebf2, Sipa1l2, Elavl3, Ftcd, Dlc1, Cd248,
Cyp2r1, Slc16a3, Fabp6, Cdh20, Apcdd1, Agpat2, Grem1, Lrrc10b, Bmpr1b, Tnfrsf11a, Tuba4a, Lgals3, Wnt5b, Trpc4, Idh1, Rnaseh2b, Frat1, Lhx2, Fkbp9, Baiap3, Slc38a5, Sphk1, Kctd8, Ranbp2, Plppr1,
Obi1, Htr2c, Pigw, Foxi3, Tnfrsf8, Acta1, Pcdhb13, Mitf, Tspan18, H2bc21, Gpm6a, Srgap3, Fam149a, Ttc21a, Degs1l, Galnt6, Fbrs, Mir100hg, Dbp, Stmn3, Efhc1, Colgalt2, Slc35f2, Pak6, Arhgap29,
Tbc1d9, Olfm1, Sntg2, Ankrd1, Atp8b3, Rab17, Abca2, Cdh10, Cd47, Nog, Scg3, Cbx4, Prom1, Pan2, Greb1, Steap2, Xdh, Setbp1, Hs6st2, Tgfb2, Spock2, Cemip2, Efemp1, Nck2, Mfge8,
Rtn1, Crebrf, Ttll3, Insr, Slc8a1, Ptprf, Lamb1, Ifit1bl1, Sost, Pcsk9, Gdf7, Plaat1, Nedd9, Slc12a8, Amigo2, Prkcg, Mettl25, Rnf43, Sorcs2, Cdk20, Fscn1, Slitrk6, Ccdc69, Ltbr, Syk,
Rnd3, Basp1, F10, Mnmip1, Emx2os, Aak1, Cnksr2, Sc5d, Scube3, Sox15, Dmrt3, Micall2, Nr2e1, Cxxc4, Abcg1, Pcdhgb7, Ppfia4, Kdm6b, Prdm16, Rpl22l1, Sgk2, Sfi1, Scrt1, Lgi1, Col8a2,
Hook1, Togaram2, Pcdhga12, Myof, Lbh, Eomes, Pdzrn3, Vps13c, Utp14a, Dclk2, Arhgap10, Ankrd6, Serpine1, Elk4, Cdca7l, Ush1g, Pcdhga11, Nanp, Cdh2, Rtn4rl1, Rspo2, Coro2b, Col2a1, Dtd2, Camk2n1,
Ndrg1, Ripor2, F2rl2, Slc43a1, Rims4, Pkm, Robo3, Cadm1, Pcdhb22, Rgl1, Matn3, Prex1, H2bc14, Klhdc8a, Lypd1, Zmat4, Nrxn3, Mdga1, Ndst4, Anxa1, Cyb5r2, Ldha, Sptbn2, Hydin, Bche,
Papss2, Egf, Ncam1, Whrn, Ngfr, Dclk3, Cgn, Fam171b, Mecom, Thrb, Aifm3, Pde3a, Cd82, Hey1, Pacsin3, Fgf8, Tgfb1, Gnptab, Col8a1, Capn13, Ppp1r13l, Jakmip2, Dhrs3, Cdyl, Sun2,
Tfpi, Clec18a, Tc2n, Rag1, Ebf3, Cth, G3bp2, Rai1, Hip1r, Ntn4, Prrx1, Cpvl, Hes5, Syt17, Pcdha3, Litaf, Rarres2, Tnni3k, Cpe, Itga5, Bag2, Nid2, Aurkc, Cntn6, Slc2a3,
Gng11, Fzd3, Kcnc3, Arrdc3, Pcdhb18, Zfp3, Igfbp3, Erbb4, Arhgap22, Btg2, St18, Mx2, Ccbe1, Skil, Sp140, Cdon, Pdyn, Bace2, Ass1, Tppp3, Dnah6, Aldh1a7, Lpar6, Csrp1, Camk4,
Rab15, Moxd1, Lmx1a, Grhl2, Insm1, Ttc39a, Pla2g6, Ephb1, Galnt10, Pls3, Prss53, Pcdhb19, Cdh12, Col4a2, St14, Ogdh, Rcan3, Cps1, Mn1, Cgnl1, Gadd45a, Cdh8, Thsd7a, Gli3, Acat2,
Boc, Cfap91, Csrnp3, Kat2b, Pdpn, Rhbdd2, Dct, Flt1, Hnmt, Dmxl2, Trim54, Sec31b, Neat1, Foxk1, Fer1l4, Fjx1, Tktl1, Wnt3, Mef2c, Dpp10, Pou6f2, Fzd1, H2bc6, Ltbp2, Tmprss2,
Colec12, Slc37a1, Pmel, Pycard, Zic1, Atp2b1, Cotl1, Nr3c1, Slc7a7, Tmc1, Pcdhgb4, Slit2, Drd4, Wnt7b, Jun, Prtg, Arid5b, Spef2, Itprid2, Msh5, Kif26b, Kcne4, Plpp1, Apba1, Diras1,
Chchd4, Fgf9, Slc22a3, Fabp3, Tmem132c, Pcdh17, Best2, Sox4, Pno1, Chrm3, Gpr173, Macroh2a2, Dlk1, Nanog, Smoc1, Mafb, Sack1f, Syt2, Zbtb16, Arhgap24, Arhgap15, Fat4, Clvs1, Tubb2a, Gpc4,
Atg16l2, Adgrg2, Desi2, Tcim, Wfikkn2, Col1a2, Uchl1, Otx1, Sycp2l, Rbm3, Pax2, Ppp1r3e, Foxo1, Mvp, Isy1, Slc39a4, Tle4, Tfap2b, Blvra, Smpd3, Lmo3, Rax, Fam181a, Tmem169, Mzf1,
Zeb1, P4ha2, Klf11, Cfap77, Egr1, Sorbs2, Pcdhb7, Stk32b, Lmo1, Cdh6, Msx1, Fn1, Kcnk5, Phf1, Pmepa1, Rspo3, Mtarc2, Pkd1, Mpv17l, Layn, Lrp2, Epha7, Fgf2, Prrt2, Mgat4c

Study: GSE118088
